# BRD-K53356402

Organism: Homo sapiens
Source: Harmonizome dataset LINCS L1000 CMAP Chemical Perturbation Consensus Signatures
Set type: small molecule perturbation
Association: gene-small molecule associations by differential expression of gene following small molecule perturbation
Measurement: gene expression by L1000 assay

Increased expression (232):
TNFRSF11A, NOX4, GRK4, EPCIP, SHC3, PRKCA, CPVL, SRRD, NBEA, SLC16A10, ACP6, CSNK1D, DIO2, NOC4L, NTRK3, NPY, ADORA3, EFR3A, NR2E1, PNMA2, TXNRD2, SLC4A8, CLEC16A, SMPD2, SMS,
AKAP3, LINC01565, LYZL6, INPP5K, P2RX2, ADGRL3, GNA12, MIR9-1HG, GLB1L2, TGFA, TCP10L, CRCP, KCNJ16, SPOCK1, EFHD2, B3GNT4, DNM1L, SPATA6, OXTR, FNDC4, CNNM3, TRADD, ALK, SYTL2, AGO2,
MTMR9, MCAT, KRT85, ZNF117, CTNND2, TMED3, PGK1, RPS28, DNAJB12, CSPG5, AMD1, KCNIP1, PPARD, DSCR4, TAF4, CORO7, MGAT4A, FOXC1, PLA2G6, NRCAM, FRAS1, MAPK10, INAVA, GFAP, C1orf21,
TRPC1, PMFBP1, SULT2B1, NF2, POLE, NUDT7, CCL1, ANKRD1, GPR32, IRF5, NCF2, OR10J1, MAP4K3, ATP1B2, BLM, CC2D2B, SIDT1, DRC4, MAP3K3, DDRGK1, YTHDF1, GRIA3, LYL1, BEGAIN, B3GAT1,
HMGXB3, ZFP2, BCO1, REEP4, FABP7, CEBPA, MCM5, ZFX, PPY, CROT, SF3A2, RORA, SH3GL1, RAB11FIP5, SPRING1, NLGN3, ARSF, MAK, SOBP, FLVCR2, DNAAF5, ZCCHC2, CCDC6, ZC2HC1C, NOVA1,
LGALS3, ABCB7, IQSEC2, APRT, TXN2, ACSBG1, MATCAP2, PDGFRL, EIF3G, SAMD4A, CSGALNACT1, UBAP2, SCLY, RPL23AP32, PGM5, B3GALT5, H2AJ, RGS6, HIP1R, STARD7, COQ7, CLN3, SLC4A4, REPS1, CHRNA6,
MLF2, ADAP2, ZFP36L1, SETD4, OAZ3, ACOX3, WWC1, HKDC1, TXLNG, ATG16L1, LONRF3, RITA1, LUZP4, ADCY6, TREM2, RPL23AP7, RLBP1, BAG5, SLC8B1, NR2F1, KYNU, ODAM, GOLPH3, MAZ, GTF3C1,
HDHD3, FZD3, RNF186, KRTAP5-9, GRIA4, SFXN3, BCL7A, CRIP1, TMEM164, PARP8, HGS, ADAM22, STRADA, AP4M1, EPB41L4A, SH3BGRL, CLCN4, CEP68, SCAF4, SLC30A3, CREB5, NUP214, BRINP1, GAPVD1, RPL13P5,
IL1RAP, RGS17, SLCO1C1, TGFB2, DGKD, TECR, SMG7, CRYGA, EXOSC4, TUFM, PDK4, SPPL2B, SLC13A2, BMP2, AGFG1, MPP3, SCN2A, BTNL2, TNIK, STAU1, PFKP, GCNT3, FCGBP, ACTMAP, MARCHF6,
PHKA1, CAMK1, RNF40, PTDSS2, CTPS2, SOCS6, GRK3

Decreased expression (236):
RBM6, MEST, SERPING1, LAX1, CD248, NRG1, BAAT, UXT, EML2, RASIP1, KLKB1, COL15A1, SLC35B1, ADGRA2, ERBB3, MRPL16, CALCA, SLC22A1, RBM5, CCS, OTC, SEC62, RPS20, C2, SNAI2,
MASP2, SCGB2A1, THAP9-AS1, BHMT2, HSP90AB1, C8B, FUT1, TSC22D1, PDIA4, PHF24, SERPINH1, FETUB, SRSF4, NID1, C11orf24, ANKS1A, H2BC9, POU2AF1, COL3A1, SKAP1, ABT1, MAP9, CR1, CPN2, GYS2,
RPL3, HAO1, MTO1, CD69, BCCIP, GSTA1, GTF2H4, TXLNA, SEM1, C8A, SLC38A4, MXD1, HTR2C, CYP2D7, CYTIP, ITM2C, TFG, OLFML3, PPID, LMAN2, YES1, F13B, ADH1A, EIF4A2, DNASE2,
UBE2V1, ITIH1, SELL, ATG3, LMNB1, RFX3, TTC17, NUCB2, FNBP4, SLC10A1, HMGCL, RPL11, F9, STX18, OSBP, CYP2C9, RGS3, SAGE1, SLCO1B1, RBM4, DLX5, SERPIND1, GP6, SERPINA6, EMILIN1,
BTN2A1, GANAB, MMP26, EXT2, LSM1, PSMD5, RTCA, COL1A2, CD200, CYP2C8, RPL36AL, EIF1, TMEM176B, DYSF, THOC1, STK17B, AGXT, HEPH, PKLR, SLAMF7, TMEM176A, AIP, PPIG, GOLGA5, MMP14,
PSMA2, KDM8, PON1, RAB2A, AKR1C4, BCL2L10, C6, APOF, OLFML2B, OLFML1, LIMS3, NSD3, KIF5B, F11, CBX1, CYP2E1, FGL1, UBE2S, DHX16, PCOLCE, SERPINA10, LAPTM4B, PRKAB1, COL6A2, ATP5IF1,
HDHD5, GLS2, RPL24, NR1H3, MAPK14, IGFBP2, FOXL2, HSP90B1, DDAH2, GRHPR, BTG1, FKBP2, MAST1, CTSF, PRSS12, PIM2, SPP2, CYP2C19, CEACAM21, MANF, HPR, EGFL6, GYPC, CFHR4, MZB1,
MPHOSPH10, PDE4DIP, STAMBPL1, ZFP36L2, ZNF154, DHX38, ATP8A2, RSRC2, TRO, TAF12, CFHR2, CYP3A4, PCYT1A, PPT2, NASP, F2RL3, OSBPL11, TES, ADCY3, NDUFAF1, GOLGA3, APCS, IGFBP4, SERPINB10, CHST1,
TFR2, SPARCL1, CFHR5, PRPF31, ZNF516, COL6A1, PIBF1, PITPNM1, UIMC1, TMEM39A, CTCF, HGF, SNRNP40, CCDC68, RWDD3, KIFC1, ERCC5, CYP7A1, ATP2C1, WWC2, MMP19, CDC14A, PCK2, ROCK1, NPM3,
CTR9, MARK3, CTAG2, MRPL11, PIGK, COL6A3, CYP4A11, HEY2, MEOX1, ELP3, WIPI1
